Gene set: AA-50-HR61_0.1uM
Species: Homo sapiens
Database: Harmonizome dataset NIBR DRUG-seq U2OS MoA Box Gene Expression Profiles
Description: Dose=0.1uM, Rifampin, RNA Polymerase (Bacterial) Inhibitors;Enzyme Inducers;DNA-Directed RNA Polymerase Inhibitors targeting NR1I2, SLCO1B1, POLRMT (Novartis, 135398735)
Link: https://pubchem.ncbi.nlm.nih.gov/compound/135398735
Set type: drug perturbation
Association: gene-drug perturbation associations by differential expression of gene following drug perturbation
Measurement: gene expression by RNA-seq

Increased expression (11):
- CSF3 (colony stimulating factor 3)
- ATOX1 (antioxidant 1 copper chaperone)
- TBX2 (T-box transcription factor 2)
- CSNK2B (casein kinase 2 beta)
- NAA60 (N-alpha-acetyltransferase 60, NatF catalytic subunit)
- BATF (basic leucine zipper ATF-like transcription factor)
- NDUFA11 (NADH:ubiquinone oxidoreductase subunit A11)
- UBC (ubiquitin C)
- MYL2 (myosin light chain 2)
- RPL18A (ribosomal protein L18a)
- TAGLN (transgelin)

Decreased expression (5):
DHRS2, FAM110A, GEMIN7, ID1, SLC25A3
